# A549 SELISISTAT 10UM 72H

Organism: Homo sapiens
Source: Enrichr library Sciplex Drug Perturbation Signatures 2025
Set type: genes differentially expressed after treatment with a drug or compound
Resource: https://jaspar.elixir.no/

Up-regulated or higher (500):
ABCC3, ABCD3, ACER3, ACYP2, ADIPOR2, AFF4, AGAP1, AGFG1, AGO2, AHCYL2, AHI1, AKAP12, AKAP13, AKIRIN1, AKT3, ALCAM, ALG13, AMBRA1, ANK3, ANKRD11, ANKRD17, ANKRD27, APP, AQR, ARB2A,
ARFGEF2, ARFGEF3, ARHGAP12, ARHGAP26, ARHGAP5, ARHGEF28, ARIH1, ARMH3, ARTN, ASXL1, ATG14, ATL2, ATP2A2, ATP2B1, ATRX, ATXN1, ATXN3, AVPI1, AZIN2, BAIAP2L1, BAZ2B, BCAS3, BHLHE40, BIRC6, BMERB1,
BMPR1A, BMPR1B, BPTF, BRAF, BRD10, BRD4, BTBD7, C1QTNF6, CA12, CACNA1D, CACNB4, CACNG8, CAMKMT, CAPN2, CASP9, CATSPERB, CCDC57, CCNJL, CCPG1, CD55, CDC27, CDK12, CDK13, CDK19, CELF1,
CEP112, CGGBP1, CHFR, CHGB, CLASP2, CLIP2, CLTA, CNKSR3, CNOT4, CNTNAP3, CNTNAP3B, COA1, COMMD1, COPB1, COQ10B, CORO1B, CP, CPLANE1, CPPED1, CREB3L2, CREBBP, CRIM1, CRY1, CSGALNACT1, CSNK2A2,
CSTPP1, CUX1, CYP20A1, DCUN1D4, DDX17, DENND1B, DENND4A, DENND4C, DENND5B, DGKD, DIAPH2, DIP2C, DIS3L, DMXL1, DNAAF9, DNAH14, DNHD1, DNMT3A, DOCK5, DPY19L3, DSCAML1, DYNC1LI2, EEF1A1, EFNA5, EFTUD2,
EGR1, EHBP1, EIF2AK3, ELOF1, EML4, ENOSF1, EPS8, ERN1, ESCO1, ESYT2, ETNK1, EVA1C, EZH1, FAF2, FAM107B, FAM222B, FBXO11, FBXO17, FBXW4, FBXW7, FGA, FHIT, FILIP1, FLVCR1, FNDC3A,
FNDC3B, FOSB, FOSL1, FOXO1, FOXO3, FOXP1, FUBP1, GABARAPL1, GALNT15, GATAD2B, GBE1, GFPT1, GLB1, GLG1, GMEB1, GNAQ, GNB1, GOLGA4, GOLPH3L, GOSR1, GPCPD1, GRAMD1A, GRB10, GTF2IRD2B, GULP1,
HEATR5A, HERC1, HGSNAT, HIP1, HLA-E, HLCS, HM13, HMBOX1, HNRNPUL1, HS2ST1, IGF2BP2, IGFBP3, IGSF1, ING5, IP6K2, IQCJ-SCHIP1, ISG20L2, ITFG1, ITFG2, ITGAV, KANK1, KDM4C, KIF16B, KLF7, KLHDC4,
KLHL5, KMT2C, KMT2E, KMT5B, KYNU, LCOR, LITAF, LONRF2, LPGAT1, LRMDA, LRP5, LRP8, LRRFIP1, LRRFIP2, LSM14A, MAP1B, MAP3K2, MAPK8, MARCHF7, MBD5, MBTD1, MCFD2, MCU, MECP2, MED12,
MED13, MEF2A, METAP2, METTL16, MGA, MIA3, MICU2, MKLN1, MRTFB, MSRB3, MTCL1, MTHFD1L, MTUS1, MUC5AC, MUC5B, MYO1D, MYO9A, NBAS, NCEH1, NCOA2, NCOA3, NCOR1, NECTIN2, NEMF, NEO1,
NF1, NFAT5, NFE2L2, NFX1, NINL, NOSTRIN, NPAS2, NPEPPS, NPLOC4, NR1D2, NR4A1, NR4A2, NRAS, NRDE2, NRG1, NSRP1, NTN4, NUDT19, NUMB, NUP98, ODR4, OGA, OPHN1, OSBPL9, PABPC1,
PAFAH1B1, PAN3, PANK2, PAPPA, PAPSS2, PAQR5, PARD3B, PARP4, PATJ, PCDH9, PCED1B, PCNX1, PDE10A, PDE8A, PDZD8, PEAK1, PER2, PGRMC2, PHACTR4, PHC3, PHF14, PHKA2, PHLDB2, PI4KA, PIAS1,
PIGU, PIP5K1A, PITPNA, PITPNC1, PKN2, PKP4, PLA2G4A, PLAUR, PLCB4, PLEKHH2, PLPP1, PMEPA1, POC1B, POGZ, POLR3A, PON2, PPARG, PPP2R2A, PPP2R5C, PPP3CC, PPP4R3B, PPP6C, PPP6R2, PPP6R3, PRKAA1,
PRPF3, PRPF6, PRPF8, PRR12, PSEN1, PSMC1, PTGS2, PTK2, PTPRM, R3HDM2, RAB1A, RABEP2, RABGAP1, RALGAPA1, RAP1B, RAPH1, RARRES1, RBFOX3, RBM39, RBM6, RBMS1, RBPMS, RCOR1, REEP3, RELB,
RELCH, REV1, RFX3, RHPN2, RICTOR, RNF115, RNF130, RNF149, RNF19A, RO60, RORA, RPGR, RPL15, RPL37A, RPL38, RPS6KA3, RRBP1, SAMD4A, SCAF8, SCFD1, SEC23A, SEC23IP, SEC24D, SEC31A, SEC63,
SECISBP2, SEL1L3, SENP6, SESTD1, SETD2, SETX, SH3D19, SH3PXD2A, SHANK2, SHLD1, SHLD2, SHTN1, SIN3A, SKIL, SLC22A23, SLC22A3, SLC23A1, SLC25A2, SLC38A2, SLC38A9, SLC41A2, SLC45A4, SLC7A11, SLC9A8, SLTM,
SMAD2, SMIM14, SMOC1, SMOX, SMURF1, SNAP25, SNRNP200, SOS2, SP100, SP3, SPAG9, SPATA6L, SPATS2, SPNS1, SPOP, SQSTM1, SREBF2, SRFBP1, SRPK2, SRSF4, ST8SIA4, STAG2, SVIL, SYAP1, SYNRG,
TACC2, TAF15, TANC2, TAOK1, TBC1D5, TESC, TFPI, TGFBR2, TGOLN2, THSD4, TLK1, TLK2, TMEM164, TMEM263, TMEM41B, TMPRSS4, TNFSF15, TNRC6A, TNRC6B, TOR1AIP1, TRAPPC9, TRERF1, TTC28, TUBA1C, TUT4,
TXNDC15, UBAP2, UBE2D2, UBE2G1, UBE2K, UBR5, UNC13A, UNK, URI1, USP12, USP3, USP32, USP33, USP34, USP36, USP47, USP8, VPS13A, VPS4B, VPS54, WAC, WAPL, WDFY3, WDPCP, WDR43,
WDR72, WRN, WSB1, WWOX, WWP2, XPO4, YAP1, YARS1, YIPF4, YME1L1, ZBTB20, ZBTB35, ZBTB38, ZFYVE9, ZHX2, ZKSCAN1, ZMIZ1, ZNF33B, ZNF518A, ZNF609, ZNF638, ZSWIM6, ZXDC, ZZEF1, ZZZ3

Down-regulated or lower (500):
SRP68, MPZ, ITSN2, PVR, RPL19, RARB, RACK1, GNPDA1, RAD18, CDK6, NDUFS1, TIMM50, NUP155, LRRC58, WDHD1, DYNC1LI1, NELFE, HSPA8, SYNE2, BRCA1, AHNAK2, ANXA1, THRAP3, NR3C1, EIF3I,
MPRIP, THSD7A, RRM1, CNTN1, IQGAP2, FTH1, TRAM1, TUBB, CEP350, EIF4G3, SSH2, KTN1, NCAPG2, ADGRE5, PPFIA1, CCNY, PDE4D, CAPNS1, GSR, TFPI2, MEGF9, CD63, ENOX2, ACTN1, HSPG2,
MAP2K5, SCAI, MBOAT7, CENPF, MAML3, LMNA, LRIF1, SDC1, KNTC1, SLC7A7, PLEC, PRR11, PTBP1, TPM1, TPX2, TMEM209, HMGCS1, RAB10, POLK, PHGDH, NUP62, PPP1CB, SEMA4B, NEDD4, RPL30,
COMMD2, CDC25C, B4GALT1, CST1, UBE2E2, DLGAP3, MPG, PRELID2, MSN, RTN3, RBL1, TRPM4, SLCO3A1, BMPR2, SLC38A10, CEMIP2, LGALS12, FANCA, NCOR2, CCT6A, ARHGAP24, RTN4, SUPT16H, SETD5, MAP7,
DYNC1H1, ZNF146, TBC1D8, HSP90AA1, LDHA, TMCC1, CDK5RAP2, MLLT10, INPP4B, AKAP10, RECQL, MKI67, ROBO1, TNS3, ABCC4, RFX7, MED13L, UGDH, KRT8, EREG, PFN1, CHAF1A, PHKB, DSPP, CLPTM1,
HELLS, CMIP, LAMB1, PHACTR2, RAI14, PCYOX1, SRGAP1, ASAP1, CADM1, TXNRD1, KRT81, PEX14, PLOD2, LMAN1, HACD3, PDE4B, DDX52, BNC2, PPFIBP1, KIF3B, MAP2K1, YWHAB, UBA3, GCLC, KIF5B,
MGAT5, PPP1CA, EIF5AL1, CD151, CCND1, TPI1, CALR, HDLBP, SUMF1, BSG, ZNF106, LGR4, TSC2, CCDC138, PTMS, GPATCH4, AKR1B10, PAWR, TAGLN2, SLC39A11, PRC1, TMSB10, BRI3BP, EIF2B3, EPN2,
RBM47, ITGA3, HUWE1, MGST1, ACTG1, IRS1, SMC6, E2F3, HACD2, EIF3A, CCT2, HNRNPA3, HSP90AB1, ZDHHC9, C5, HECTD4, NRP1, AKR1C1, DNMT1, NCAPD2, ARHGAP11B, TBC1D4, AKR1C2, KPNA6, TUBA1B,
NAP1L1, PTPN11, JAK1, ROCK2, IGF1R, ATAD5, SERPINE1, SCARB1, NR5A2, ASTN2, CCDC82, PDIA4, GRK3, PRICKLE2, KIF11, NQO1, SUGP2, ANAPC11, BDNF, MAP3K20, POLA1, ADD3, LIMCH1, BAMBI, SPTBN1,
TEAD1, MLEC, LARP4B, POTEF, RSL1D1, GPC6, RPL28, PTPN14, DCBLD2, KHSRP, CNNM2, IGFBP4, GNS, LAMC1, UBL4A, TMTC3, LPP, PRKCA, SYNGR2, TPM3, DBF4, CHD4, CCT7, BRIP1, ABTB3,
SAE1, PRRC2C, HNRNPU, MAP4K4, EDN1, MCM10, WNT7B, CTNNA1, COX8A, TGFBI, RUSC2, ARHGAP11A, POLR2L, SLC12A2, NAMPT, PM20D1, PARD3, SLC35F3, RPN2, RBM15, DDI2, PRKCE, FBXL20, RSRC1, CEACAM6,
TMSB4X, ACSL3, PSMD1, STAU2, TBC1D22A, NIBAN2, CAV1, ATAD2, MZT2A, ILRUN, NAA16, SYT1, FANCI, RDX, PRDX5, EPC1, RAB11FIP3, BICD1, CNNM1, GMDS, SLC3A2, JAZF1, TPM4, NFATC3, TAPBP,
KRT18, RFWD3, MRPS34, IMMP1L, SLC1A5, PBX3, EGLN1, NCKAP5, HIPK2, FAT1, YWHAE, GDI2, VGLL4, CDC50A, SMC3, AKR1C3, SET, RPL10A, ASPM, IQGAP1, MEIS2, KNL1, KPNA2, ABCF2, SLC19A1,
ADGRG6, VEZT, FLNB, ANKIB1, NRCAM, MDN1, SMC4, ASCC3, PRSS23, PDS5A, RPSA, DHDDS, GPX2, SF3B3, KANSL1, IKBIP, RPL18, AP1G1, FASN, RNASE1, UBA1, PIK3C2B, HECW1, EPB41L2, NUP205,
MARCKS, ARHGAP18, RAD51B, DBF4B, MISP, FLNA, PPM1D, SLIT3, PDIA6, ALDH1A1, TOP2A, SF3B1, JPT1, GPRC5A, ACTN4, FTL, RSL24D1, HSPA4, PA2G4, SNRNP70, DST, EPRS1, TSPAN4, PROC, PTMA,
FDPS, EIF5B, PPME1, DNA2, TKT, KRT7, HEATR1, RBFOX2, MMS22L, TOP2B, DOCK10, MTDH, PRAG1, MINK1, CENPP, VDAC2, DTL, WDR62, PRKDC, SEPTIN7, MYO10, KAT6A, IRAK1, SFXN1, ABL2,
ARL4C, CPLX2, EPB41L4A, INSR, EPB41L1, FGD6, XRCC2, GAPDH, ANXA2, NRIP1, VSIG10, WWC1, TNFRSF1A, MYOF, ALDH3A1, VPS72, TTC21B, SNRPB, CKAP5, SF3B2, PACSIN2, ZNF217, SSRP1, MLF2, KDELR1,
ZMYND8, EDF1, CAPRIN1, VCP, PDE3A, FADS2, RERE, ELOVL6, GGT1, MCM4, SKA2, ENO1, CUEDC1, DARS1, ZNF532, CLU, COL5A2, MUSK, HIF1A, ANP32B, AP2B1, LOC112694756, MYO1E, PKM, DHCR7,
SMC1A, DDX51, TOPBP1, NDUFV1, ABCC1, AP3D1, DDX5, SCD, PGRMC1, BAIAP2L2, NUP214, RAD9A, TGFB2, AKAP11, PFKFB3, POLE2, TGFBR3, NEDD4L, DENND1A, KDM1A, ANLN, MAP3K13, ERICH1, CDC42BPA, VTA1,
TP63, DNAJB14, SCLT1, NCOA7, TRIM28, BRD1, S100A6, ZCCHC8, ACACA, DDX56, RAB33B, SMAD3, HINT1, SART3, DLG1, RNF213, AFF1, MYO1B, RPLP1, GLIS3, TBC1D1, SEC11A, ATP1B3, POLE, RPLP0
